Organism: Homo sapiens
Source: Enrichr library LINCS L1000 Chem Pert
Set type: genes differentially expressed after treatment with a drug or compound
Resource: https://clue.io/

Up-regulated or higher (123):
COCH, FCN1, MAN2B1, PPIA, AK2, PAPPA2, CHD5, OR7C1, SPACA9, CRISP3, FUBP1, CCDC33, ADARB1, LOC440792, ANXA2P1, DLGAP2, CHML, GNA11, MSH6, ARRB2, GMFB, TMEM267, COMMD4, WNT7A, DICER1,
INPP5D, BIN3-IT1, CRK, APRT, IGHM, BAP1, ANKRD49, RAB11B, CD86, P2RY2, ARGLU1, ASCC3, DCAF11, NTRK2, PRB1, WSB2, H2AC11, PPIB, POP4, PGM1, KRT84, LOC440434, LPAR2, LOXL1, TCFL5,
ARHGAP6, RPL39L, GPC4, P2RY14, PRDM5, ZNF586, PYY, HSPA13, ARHGEF18, HUS1, CLCN7, XBP1, PNP, HIGD1B, SUGCT, GADD45A, ITGA2B, CASC3, FLOT1, CCNA2, CYP2D6, SOX11, GNAI2, DCP1A, GP9,
KLHL20, FAM234B, EHD2, CAV1, FBXO24, ESR1, DHRS2, IRF5, MELK, BLNK, AGPAT1, ARID1A, REEP4, CLPX, HSPH1, CCNC, CAPN10, EI24, ISL1, C6orf62, NR1H2, CCDC25, TGM3, ANXA2P2, YRDC,
MYL9, NAV2, PKLR, LYRM1, CAPN3, DGCR6L, RBCK1, PKP3, IFRD1, ERBIN, ERG28, IDH3A, ITCH, CEP83, CDC14A, LOC145678, CMC2, IRS4, SPAG7, ABI2, ARL2BP, DCPS, GPER1

Down-regulated or lower (123):
ABCC8, ABHD2, ACAA2, ACTL8, ADAP2, ADCY2, ADH5, ADK, AKR1C1, AMACR, ANKRA2, APC2, APEH, APOOL, ARF1, ARFGAP1, ARFIP1, ARHGAP35, ARMH3, ARNT, ART3, ASMT, ATP2A3, ATP5F1C, ATRX,
BAIAP2, BHLHE40, BRAP, BRD3OS, BZW1, CA4, CACNA1I, CAMK2A, CCDC144A, CCDC86, CCL19, CCL5, CDC40, CDK17, CDK7, CENPS, CHMP6, CHN2, CHRNA3, CLCNKB, CRB1, CSRNP2, CTTN, DDX31, DKFZP434A062,
DNAJC4, DPP6, DTNB, DYNC2LI1, DYNLT1, ECPAS, EFCAB11, EHMT1, EIF2B2, EIF2B3, EIF4EBP1, ENPP1, EPAS1, EPS8L2, ETV5, FAM149B1, FAM153A, FGF5, FRS3, GAPDH, GAR1, GFAP, GHR, GPAA1, GPATCH1,
GRAMD4, GRIA3, GRN, GYG2, GYPA, HEMK1, HLA-DMA, HLA-DRA, HS3ST3A1, KAZN, KIAA0753, LAMA3, LDAH, LINC00115, LINC01565, LY75, MAPK9, NALF1, NFX1, NIPSNAP2, NPRL2, NRF1, NRIP1, NTRK2, OR10J1,
PAICS, PCLAF, PIK3C2B, PLP1, PLS1, PSMG1, RBM15B, RPS6KA1, RRP8, SASH3, SDHB, SH3BP5, SIRAL2, SLC5A6, SMNDC1, SMYD3, TCP11L1, TENT4A, TJP1, TLR5, TOX4, TRIM13, ZNF443

Gene set: CPC014 ASC 24H-geldanamycin-10.0
